Gene list: DT-061_A-172
Species: Homo sapiens
Database: Harmonizome dataset Tahoe Therapeutics Tahoe 100M Perturbation Atlas
Description: DT-061 perturbation in A-172 cell line (Tahoe Therapeutics)
Set type: drug perturbation
Association: gene-drug perturbation associations by differential expression of gene following drug perturbation
Measurement: gene expression by RNA-seq

Increased expression (100):
AKAP12, GAPDH, HSP90B1, KCNMA1, HSP90AB1, HDAC9, PALM2AKAP2, PBX3, CDH13, TRIO, MDM2, GBE1, TPM3, ABL2, CENPF, PTPN14, CALR, RHOBTB3, SQSTM1, PRKAG2, ASPH, SLC39A11, HSPA5, ERRFI1, SIPA1L3,
RND3, ANKRD11, IGFN1, RABGEF1, HIVEP2, COPA, NAV2, HERC4, MSN, ITGA2, BNIP3L, S100A6, NPM1, EFNA5, DSPP, FAM107B, DOCK5, MSANTD3, ASH1L, ZEB1, ETS1, RTN4, HSP90AA1, EGFR, ARL6IP1,
MACF1, TOP2A, FSTL1, PPP1R15A, ARPC2, PLOD2, ELL2, PITPNC1, RAB1A, P4HB, IGF2BP3, LIMS1, LAMC1, ZSWIM6, PTK2, RASSF8, AHNAK, E2F7, TAOK1, CSTB, VIM, CALM2, DSG2, PRKCE, NEDD4,
ENO1, MYH9, ERBIN, LDHA, BCL2L1, JMJD1C, SPIRE1, LNPEP, ASPM, SUCO, DST, GLRX, PPARD, ACTR2, ZBTB43, IQGAP1, RAB11FIP3, MKI67, PTMA, DNAJC3, MYADM, DGKG, AGAP1, MAP1B, RIOK3

Decreased expression (100):
- IGFBP3 (insulin like growth factor binding protein 3)
- FBN1 (fibrillin 1)
- LOX (lysyl oxidase)
- THBS2 (thrombospondin 2)
- SPARC (secreted protein acidic and cysteine rich)
- COL8A1 (collagen type VIII alpha 1 chain)
- PODXL (podocalyxin like)
- LOXL2 (lysyl oxidase like 2)
- COL1A2 (collagen type I alpha 2 chain)
- TMSB10 (thymosin beta 10)
- COL5A2 (collagen type V alpha 2 chain)
- ZC3HAV1 (zinc finger CCCH-type containing, antiviral 1)
- SERPINE1 (serpin family E member 1)
- COL5A1 (collagen type V alpha 1 chain)
- ABI3BP (ABI family member 3 binding protein)
- SOD2 (superoxide dismutase 2)
- FN1 (fibronectin 1)
- PRSS23 (serine protease 23)
- SEMA5A (semaphorin 5A)
- SAMD9 (sterile alpha motif domain containing 9)
- MX2 (MX dynamin like GTPase 2)
- ZBTB20 (zinc finger and BTB domain containing 20)
- RIGI (RNA sensor RIG-I)
- SUCNR1 (succinate receptor 1)
- HLA-B (major histocompatibility complex, class I, B)
- IFITM1 (interferon induced transmembrane protein 1)
- SCD (stearoyl-CoA desaturase)
- IFIT3 (interferon induced protein with tetratricopeptide repeats 3)
- RNF213 (ring finger protein 213)
- ADAMTS6 (ADAM metallopeptidase with thrombospondin type 1 motif 6)
- DPYSL3 (dihydropyrimidinase like 3)
- WARS1 (tryptophanyl-tRNA synthetase 1)
- NAV1 (neuron navigator 1)
- DIRAS3 (DIRAS family GTPase 3)
- RSAD2 (radical S-adenosyl methionine domain containing 2)
- COL3A1 (collagen type III alpha 1 chain)
- MEIS2 (Meis homeobox 2)
- SLC5A3 (solute carrier family 5 member 3)
- SERPINE2 (serpin family E member 2)
- MARCKS (myristoylated alanine rich protein kinase C substrate)
- PSD3 (pleckstrin and Sec7 domain containing 3)
- HLA-C (major histocompatibility complex, class I, C)
- IFIT2 (interferon induced protein with tetratricopeptide repeats 2)
- AUTS2 (activator of transcription and developmental regulator AUTS2)
- IFIH1 (interferon induced with helicase C domain 1)
- TPM1 (tropomyosin 1)
- DCBLD2 (discoidin, CUB and LCCL domain containing 2)
- GPC6 (glypican 6)
- FTH1 (ferritin heavy chain 1)
- DKK1 (dickkopf Wnt signaling pathway inhibitor 1)
- NHS (NHS actin remodeling regulator)
- TNS3 (tensin 3)
- DKK3 (dickkopf Wnt signaling pathway inhibitor 3)
- JAZF1 (JAZF zinc finger 1)
- CACNA2D3 (calcium voltage-gated channel auxiliary subunit alpha2delta 3)
- OASL (2'-5'-oligoadenylate synthetase like)
- SAMD9L (sterile alpha motif domain containing 9 like)
- PLAT (plasminogen activator, tissue type)
- CAVIN1 (caveolae associated protein 1)
- FNDC3A (fibronectin type III domain containing 3A)
- IFI16 (interferon gamma inducible protein 16)
- ARL15 (ARF like GTPase 15)
- ITGA5 (integrin subunit alpha 5)
- GLIS3 (GLIS family zinc finger 3)
- SLC8A1 (solute carrier family 8 member A1)
- KLF7 (KLF transcription factor 7)
- IFITM3 (interferon induced transmembrane protein 3)
- ARL4C (ARF like GTPase 4C)
- TAGLN2 (transgelin 2)
- MT1X (metallothionein 1X)
- DDX60 (DExD/H-box helicase 60)
- IFI44 (interferon induced protein 44)
- COL4A2 (collagen type IV alpha 2 chain)
- FRMD5 (FERM domain containing 5)
- KIFAP3 (kinesin associated protein 3)
- ITGB1 (integrin subunit beta 1)
- ANKRD10 (ankyrin repeat domain 10)
- WTAP (WT1 associated protein)
- SPAG9 (sperm associated antigen 9)
- MT2A (metallothionein 2A)
- MRPS6 (mitochondrial ribosomal protein S6)
- PXDN (peroxidasin)
- COL6A1 (collagen type VI alpha 1 chain)
- ISG15 (ISG15 ubiquitin like modifier)
- SAR1A (secretion associated Ras related GTPase 1A)
- AFAP1 (actin filament associated protein 1)
- MXRA5 (matrix remodeling associated 5)
- ATP13A3 (ATPase 13A3)
- GRB10 (growth factor receptor bound protein 10)
- SORBS2 (sorbin and SH3 domain containing 2)
- ARF1 (ARF GTPase 1)
- RPS6KC1 (ribosomal protein S6 kinase C1)
- DDR2 (discoidin domain receptor tyrosine kinase 2)
- ZNF217 (zinc finger protein 217)
- MAP4K4 (mitogen-activated protein kinase kinase kinase kinase 4)
- COL6A2 (collagen type VI alpha 2 chain)
- ACTN4 (actinin alpha 4)
- KCNQ5 (potassium voltage-gated channel subfamily Q member 5)
- TRIM22 (tripartite motif containing 22)
- RBMS3 (RNA binding motif single stranded interacting protein 3)
